CPC006 A375 6H-cot-10b-44.4
Homo sapiens, Enrichr library LINCS L1000 Chem Pert

Set type: genes differentially expressed after treatment with a drug or compound
Resource: https://clue.io/

Up-regulated or higher (60):
ANXA11, NRG1, APAF1, UBE2C, UTP14A, P4HA2, IFNGR1, TAF1A, DHRS7, ARID5B, SYK, C5, CBFA2T2, ASRGL1, TNPO2, HNF4G, CEP72, TAF4, ABLIM1, CDC20, MNAT1, NOTCH1, NR4A3, PTPN22, CCL25,
HSPA1L, CARMIL1, UGCG, ATXN10, HSP90B1, TAX1BP1, ITGB5, GPR107, TFCP2, KCND3, IGFBP1, EMC7, RASGRP2, PTPN21, CDH3, SLC27A3, COPZ2, RAD50, APOE, YIPF1, DDX28, LAP3, DICER1, TGFB2, AP2S1,
FAIM, AK2, ALDH18A1, TRIM13, CERS4, FOXC2, DDB1, KIF18B, CBLL1, EIF4E

Down-regulated or lower (39):
ADCY2, ADGRB3, ARHGAP25, ASAP3, ATG12, ATP5MG, ATP6V0C, ATXN7L1, B3GALT1, BAG4, BAHD1, CA4, CACNB1, CAPRIN1, CASKIN2, CCDC33, CCDC40, CDC25B, CHN2, CROCCP3, DCP1A, DDX3X, DNAH3, EBP, EGFR,
ESRRA, FH, GCAT, HDAC6, HLA-DMA, LINC01565, NPRL2, POP4, RUVBL1, SEC61A2, SNTB2, STAT5B, TP53BP1, VPS9D1
